# Desmin Structural Neuromuscular Junctions GSE154573 1

Organism: Mus musculus
Source: Enrichr library RNAseq Automatic GEO Signatures Mouse
Set type: genes differentially expressed between conditions of a GEO RNA-seq study

Up-regulated or higher (250):
Abi2, Ablim1, Agrp, Ahnak2, Aif1l, Aldh1b1, Aldh3a1, Alox12, Amhr2, Ampd3, Ankrd2, Anxa2, Anxa4, Aopep, Apol9a, Apol9b, App, Arfgap3, Arhgap24, Arhgap42, Arhgef2, Armh4, Arpp21, Art5, Asap2,
Atp6ap2, B3galt2, Bex1, Btbd8, Btla, Cacna1a, Camk2d, Camta1, Casp3, Cd109, Cd44, Cdhr4, Cdkn1a, Cela1, Cers6, Ces5a, Cgnl1, Chrng, Clcnkb, Col11a1, Col12a1, Cpe, Cpne2, Cracdl, Csnk1g3,
Cspg4, Csrp3, Cstb, Cul7, Dbndd2, Ddhd1, Dhrs7, Dhrs9, Dnase2a, Dok5, Dtl, Dusp18, Dusp4, Eda2r, Edil3, Ehd4, Eid1, Evi2a, Fam13a, Fam227a, Fetub, Fhl1, Fhl2, Frem1, Frem2,
Fsd1l, Fst, Galnt5, Gdf11, Glis3, Gm9797, Gnal, Gramd1b, Hdx, Hivep3, Cpd, Hsbp1l1, Hsd3b7, Hspa2, Hspb7, Htatip2, Ifih1, Ifit1, Ift122, Igdcc4, Igsf1, Il13ra1, Impa2, Insyn2b, Irf7,
Isg15, Itga9, Kalrn, Katnal2, Kcne5, Kcnk5, Kcnn3, Kif11, Kif5c, Klhl13, Klk1, Krt7, Krt80, Lamc2, Ldlrad3, Lgals3, Lingo1, Lmcd1, Lrrn1, Lrtm2, Mamdc2, Map1a, Map1b, Mdfic, Mgp,
Mid2, Mpzl3, Mt3, Mtmr11, Mtus2, Myh3, Myl12a, Myl4, Mymk, Mymx, Myo5a, Myom3, Nab2, Ndrg4, Nfatc2, Nhsl3, Niban1, Nin, Npr3, Tec, Nrcam, Nt5c2, Ntaq1, Oasl1, Osbpl3,
P2rx5, P3h2, Pam, Pcbd1, Pde10a, Pdgfrl, Pdk3, Peg3, Pgm5, Pgpep1l, Plekhh2, Pon2, Postn, Ppfibp1, Ppm1b, Ppp1r14bl, Prex1, Prkaa1, Prox1, Prss23, Prune2, Psat1, Qsox1, Rab40b, Rapgef4,
Raph1, Rbbp4, Rftn1, Rgcc, Rims4, Rin1, Rnf207, Rp1, Rrm2, Rsad2, Runx1, S100a13, Sbk3, Scel, Scn2a, Serinc5, Serpinb1a, Serpinb8, Serpine1, Sgms2, Sh2d4a, Sh3d19, Sh3rf3, Siah2, Slc1a1,
Slc23a3, Slc25a24, Slc4a3, Slc66a2, Slc6a17, Slc9b2, Sln, Smtnl1, Sox11, Spag5, Spink11, Spmip3, Spock2, Sprr1a, Srgap3, St6galnac4, Sulf2, Tal2, Tcaf1, Tceal5, Tceal7, Tceal8, Tdrd9, Tiam2, Timp1,
Tlr2, Tlr4, Tmem151a, Tmem158, Tmem202, Tmem252, Tmem62, Tnfrsf19, Tnfrsf23, Tnnt1, Tnnt2, Tns3, Tor3a, Trim47, Trpv3, Ttc9, Vash2, Wdfy1, Wfs1, Wipf3, Wnt5b, Zap70, Zfp385c, Zfp641, Zp2

Down-regulated or lower (250):
Ppard, Rhbdl3, Gpcpd1, Dnase1, D2hgdh, Cib2, Tab2, Sik2, Lrrc20, Stxbp4, Slc2a3, Ifitm10, Ddit4l, Rilpl1, Paics, Laptm4b, Klhl21, Des, Lrrc32, Fam174b, Acad11, Asb14, Osbpl6, Podxl, Fv1,
Nrtn, Map2k6, Rps6ka1, Smim1, Bpgm, Amd1, Pfkfb1, Agl, Snrpn, Nt5c1a, Tmem94, Cers1, Nos1, St3gal1, Il1r1, Cdc42bpg, Ighm, Sox6, Hipk2, Vasp, Nos3, Tdrkh, Kcnab1, Htra1, Sort1,
Me1, Faap100, Tmem267, Dglucy, Shisa3, Mpst, Ttc28, Barx2, Rab12, Ampd1, Dpysl5, Slc15a5, Syt3, Igfals, Asb10, Tdrp, Traf3ip2, Npc1, Srpra, Ace, Kcnf1, Ankrd44, Slc7a2, Ccnk, AI464131,
Dpp9, Kif3c, Jade2, Smad3, Kbtbd12, Nherf2, Mrgprh, Stat5b, Myh4, Pld5, Serinc3, Pogk, Mdga1, Ralgds, Atp2b3, Fbp2, Tbkbp1, Magix, Pygm, Tcf15, Themis3, Lrtm1, Srcin1, Camk2a, Aqp4,
Lonrf1, Dnajc27, Gm10052, Rhobtb2, Slc7a8, Scn4a, Sipa1l1, C3, Gdpd5, Tbc1d16, Csnk1e, Tlcd3b, Lpin1, Dkk3, Adig, Pla2g7, Sntb1, Amigo1, Dagla, Cd27, Slc40a1, Wnt4, Enox2, 1700001O22Rik, Plcd4,
Mvb12b, Stab2, Ppp1r1a, Ephb4, Neto2, Pde2a, Tmem143, Rmi2, Cacng7, Xrcc5, Deptor, Ctnnbip1, Cachd1, Zfp687, Prdm2, Wnk2, Amd2, Nsmaf, Nek9, Tirap, Gm4841, Kcng4, Tinagl1, Nek6, Fam78b,
Eng, Ybx2, Stmn2, Pde4a, BC048679, E130308A19Rik, Ces1d, Sh3kbp1, Kctd21, Gpr146, Tcf7l1, Flt1, Phka1, C1qtnf9, Mcm2, Speg, Nt5dc3, Mcam, Ca2, Fbxl4, Reep1, Gfra4, Zfp609, Kmt5a, Chst11,
Ccdc88c, Dyrk2, Sec14l1, Shmt1, Alpl, Spns2, Mchr1, Mapk14, Lims2, Spata6l, Prima1, Prrc2b, Fam219a, Lrrc38, Adcy9, Fam131a, Golm1, Calm1, Gpd2, Arfgap2, Grk3, Rgma, Ntmt2, Sobp, H2bc21,
Smox, Adi1, Pgcka1, Tmem100, Mical2, Pgm2, H6pd, Pfkfb4, Gpt2, Peli2, Pcx, Capn3, Lrrc14b, Tle6, Tafa4, Sir2l1, Hoxd10, Cmss1, Snap29, Ccdc9b, Tkt, Tmem132b, Gm37240, Rxrg, Mybpc2,
Cntfr, Ccdc85c, Zbtb7b, Chrna2, Gpd1, Epb41, Eml1, Tiam1, Gtf2i, Tph1, Grem2, Hr, Pmepa1, Pkdcc, Vps72, Mmrn2, Slc38a4, C2cd2, Kcnb1, Egflam, Tmem233, Phyhd1, Tigar, Samd10, Enho

Study: GSE154573
